# CPC007 A375 24H-ncgc00181920-01-10.0

Organism: Homo sapiens
Source: Enrichr library LINCS L1000 Chem Pert
Set type: genes differentially expressed after treatment with a drug or compound
Resource: https://clue.io/

Up-regulated or higher (41):
ITGB2, MYO1F, MCM3, SMYD3, CEP76, IGHM, MTMR7, NR0B2, AFF1, IDUA, CDKL3, CASKIN2, ALPK1, ABCD3, KRT5, DECR2, NOX4, AP1M2, DNAH17, CCDC85B, ERAP1, IL16, TRMT5, CTSS, GP2,
RNPS1, CDK10, DOCK6, ADRA1A, HLTF, DDX19A, GRTP1, DNPH1, KNOP1, RAB3GAP1, PTK2B, NR0B1, NPHS1, KDM3A, ASRGL1, ZWINT

Down-regulated or lower (43):
ACKR4, AHCYL2, AKIRIN2-AS1, ARHGEF2, ARPC4, ASMT, ATXN7L1, BAD, BCLAF1, BEX4, BGN, BLOC1S1, CACNB1, CCHCR1, CHRNA4, CHST3, CLSPN, CLU, COPS7B, COPS8, CPOX, CPS1-IT1, CROCCP3, CTDSPL, CYP2C9,
EIF5A, ELL2, ENSA, FERMT2, GMNN, HAX1, HBB, HESX1, HTR3A, IDH3G, LAMP5, LBR, NPRL3, PIGB, PRKAR1A, RADX, TDRD3, ZNF862
